Set: OF-28-PH15_0.1uM
Species: Homo sapiens
Database: Harmonizome dataset NIBR DRUG-seq U2OS MoA Box Gene Expression Profiles
Description: Dose=0.1uM, 4-(3-tert-Butylamino-2-hydroxypropoxy)benzimidazol-2-one, beta3-Adrenoceptor Agonists targeting ADRB3 (Novartis, 2687)
Link: https://pubchem.ncbi.nlm.nih.gov/compound/2687
Set type: drug perturbation
Association: gene-drug perturbation associations by differential expression of gene following drug perturbation
Measurement: gene expression by RNA-seq

Increased expression (5):
RPS9, COX7C, RPLP2, KRT81, KDM5B

Decreased expression (2):
ALYREF, SAP30L
